Organism: Homo sapiens
Source: Harmonizome dataset LINCS L1000 CMAP Signatures of Differentially Expressed Genes for Small Molecules
Set type: small molecule perturbation
Association: gene-small molecule associations by differential expression of gene following small molecule perturbation
Measurement: gene expression by L1000 assay

Increased expression (43):
- SLC67A1 (solute carrier family 67 member 1)
- F12 (coagulation factor XII)
- TSPAN4 (tetraspanin 4)
- PDGFA (platelet derived growth factor subunit A)
- NMU (neuromedin U)
- SULT1C2 (sulfotransferase family 1C member 2)
- PLK2 (polo like kinase 2)
- ARHGAP29 (Rho GTPase activating protein 29)
- MLLT11 (MLLT11 transcription factor 7 cofactor)
- FHL1 (four and a half LIM domains 1)
- ADGRG1 (adhesion G protein-coupled receptor G1)
- ACOT9 (acyl-CoA thioesterase 9)
- KRT7 (keratin 7)
- TARBP1 (tRNA guanosine 2 -O-methyltransferase TARBP1)
- TBPL1 (TATA-box binding protein like 1)
- ADD3 (adducin 3)
- TSPAN8 (tetraspanin 8)
- PFKM (phosphofructokinase, muscle)
- PRR7 (proline rich 7, synaptic)
- ADAMTS1 (ADAM metallopeptidase with thrombospondin type 1 motif 1)
- TUBA1A (tubulin alpha 1a)
- GDF15 (growth differentiation factor 15)
- BLVRA (biliverdin reductase A)
- MFAP5 (microfibril associated protein 5)
- ANXA4 (annexin A4)
- NRIP1 (nuclear receptor interacting protein 1)
- AKR1C3 (aldo-keto reductase family 1 member C3)
- SMAD3 (SMAD family member 3)
- PSMB9 (proteasome 20S subunit beta 9)
- ADH1B (alcohol dehydrogenase 1B (class I), beta polypeptide)
- IER3 (immediate early response 3)
- TM4SF1 (transmembrane 4 L six family member 1)
- GPX1 (glutathione peroxidase 1)
- MALL (mal, T cell differentiation protein like)
- NEDD9 (neural precursor cell expressed, developmentally down-regulated 9)
- NFIB (nuclear factor I B)
- EFNB2 (ephrin B2)
- SRPX (sushi repeat containing protein X-linked)
- KRT18 (keratin 18)
- STXBP1 (syntaxin binding protein 1)
- LTA4H (leukotriene A4 hydrolase)
- NQO1 (NAD(P)H quinone dehydrogenase 1)
- CEBPA (CCAAT enhancer binding protein alpha)

Decreased expression (17):
STEAP3, QKI, KLHL21, COL6A1, FOSL1, TDO2, COL11A1, RRS1, JMJD6, SRGN, CXCL13, GABPB1, RGS1, S100A7, DHRS2, IGHMBP2, KYNU

Gene list: BRD-K77908580_-666_HT29_6.0_h_10.0_um
